Set: CA-54-WJ96_0.01uM
Species: Homo sapiens
Database: Harmonizome dataset NIBR DRUG-seq U2OS MoA Box Gene Expression Profiles
Description: Dose=0.01uM, (5-Hydroxyindolo(1,2-a)quinazolin-7-yl)acetic acid, Casein Kinase II (CK2) Inhibitors targeting CSNK2A1, CSNK2A2, CSNK2B (Novartis, 447682)
Link: https://pubchem.ncbi.nlm.nih.gov/compound/447682
Set type: drug perturbation
Association: gene-drug perturbation associations by differential expression of gene following drug perturbation
Measurement: gene expression by RNA-seq

Increased expression (21):
- RPLP1 (ribosomal protein lateral stalk subunit P1)
- FAU (FAU ubiquitin like and ribosomal protein S30 fusion)
- RPL18A (ribosomal protein L18a)
- RPS29 (ribosomal protein S29)
- RPL38 (ribosomal protein L38)
- MT1E (metallothionein 1E)
- S100A2 (S100 calcium binding protein A2)
- RPL37A (ribosomal protein L37a)
- RPL18 (ribosomal protein L18)
- RPS27 (ribosomal protein S27)
- UBC (ubiquitin C)
- MRPL52 (mitochondrial ribosomal protein L52)
- NDUFA11 (NADH:ubiquinone oxidoreductase subunit A11)
- RPLP2 (ribosomal protein lateral stalk subunit P2)
- RPS21 (ribosomal protein S21)
- RPL35A (ribosomal protein L35a)
- RPL7A (ribosomal protein L7a)
- MYL12B (myosin light chain 12B)
- RPS10 (ribosomal protein S10)
- UQCR11 (ubiquinol-cytochrome c reductase, complex III subunit XI)
- RPL27 (ribosomal protein L27)

Decreased expression (8):
- NFKBIA (NFKB inhibitor alpha)
- MYL6 (myosin light chain 6)
- RPL11 (ribosomal protein L11)
- RXYLT1 (ribitol xylosyltransferase 1)
- LRRC37B (leucine rich repeat containing 37B)
- PKM (pyruvate kinase M1/2)
- MAGED1 (MAGE family member D1)
- PPDPF (pancreatic progenitor cell differentiation and proliferation factor)
